Set: CPC004 HEPG2 6H-coumarin-10.0
Species: Homo sapiens
Database: Enrichr library LINCS L1000 Chem Pert
Set type: genes differentially expressed after treatment with a drug or compound
Resource: https://clue.io/

Up-regulated or higher (42):
AFF1, ALX3, API5, APMAP, ARHGAP26, ARMH3, BTD, CBX8, CD47, CDC14B, CDC27, DNPH1, DPY19L2P2, ENPP1, GGCX, H2BC8, HAVCR1, HUS1, ID3, ID4, IDUA, IFT81, IGFBP1, ITPR1, KNOP1,
MLN, MTHFD2, NOP14-AS1, NPAS2, OR10J1, OR2W1, PSORS1C2, SLC35F2, SMAD3, SMYD3, TAF6, TCF3, TCP11L1, TGFB3, TIAM1, WWC2, YRDC

Down-regulated or lower (38):
AAGAB, AASS, ACO2, ADAMTS7, ADM, AOAH, AP3S2, APBA1, ARL6IP4, ARPP19, ASB4, C11orf71, C2orf68, C2orf72, CCDC59, CIAO1, CIAO3, CLCN4, CLDN15, COG7, CXCR3, DCTN5, DNAH9, DR1, EBP,
EDEM1, EFR3B, ERBB3, HESX1, HEXIM1, HSD17B2, HYOU1, PIN1, PRCP, SNX6, UBR5, VAT1, XPNPEP3
